9hr moxisylyte
Rattus norvegicus, Enrichr library TG GATES 2020

Set type: genes differentially expressed in rat or human cells and tissues after a compound
Resource: https://toxico.nibiohn.go.jp/english/

Genes (130):
- Akr1c3l1 (aldo-keto reductase family 1 member C3-like 1)
- Por (cytochrome p450 oxidoreductase)
- Arhgap26 (Rho GTPase activating protein 26)
- Asb12 (ankyrin repeat and SOCS box-containing 12)
- Bckdhb (branched chain keto acid dehydrogenase E1 subunit beta)
- Btg2 (BTG anti-proliferation factor 2)
- Cap2 (cyclase associated actin cytoskeleton regulatory protein 2)
- Caprin1 (cell cycle associated protein 1)
- Ccnl2 (cyclin L2)
- Ccnt2 (cyclin T2)
- Ccr5 (C-C motif chemokine receptor 5)
- Cd300c2 (CD300C molecule 2)
- Cdc42ep4 (CDC42 effector protein 4)
- Cep152 (centrosomal protein 152)
- Cfap20 (cilia and flagella associated protein 20)
- Chd1l (chromodomain helicase DNA binding protein 1-like)
- Chd7 (chromodomain helicase DNA binding protein 7)
- Chka (choline kinase alpha)
- Ciroz (ciliated left-right organizer protein containing ZP-N domains)
- Cldn25 (claudin 25)
- Cmc1 (C-x(9)-C motif containing 1)
- Cmpk2 (cytidine/uridine monophosphate kinase 2)
- Coa5 (cytochrome C oxidase assembly factor 5)
- Coq10b (coenzyme Q10B)
- Coq8a (coenzyme Q8A)
- Csnk1d (casein kinase 1, delta)
- Ctdspl (CTD small phosphatase like)
- Cyp7a1 (cytochrome P450 family 7 subfamily A member 1)
- Dcaf13 (DDB1 and CUL4 associated factor 13)
- Ddx10 (DEAD-box helicase 10)
- Dgkd (diacylglycerol kinase, delta)
- Dph6 (diphthamine biosynthesis 6)
- Edem1 (ER degradation enhancing alpha-mannosidase like protein 1)
- Efna1 (ephrin A1)
- Eif1ax (eukaryotic translation initiation factor 1A, X-linked)
- Epb41 (erythrocyte membrane protein band 4.1)
- Eprs1 (glutamyl-prolyl-tRNA synthetase 1)
- Fbxo5 (F-box protein 5)
- Fkbp5 (FKBP prolyl isomerase 5)
- Gabrd (gamma-aminobutyric acid type A receptor subunit delta)
- Gadd45a (growth arrest and DNA-damage-inducible, alpha)
- Gadd45g (growth arrest and DNA-damage-inducible, gamma)
- Galnt1 (polypeptide N-acetylgalactosaminyltransferase 1)
- Gbx2 (gastrulation brain homeobox 2)
- Gja4 (gap junction protein, alpha 4)
- Glcci1 (glucocorticoid induced 1)
- Gpbp1 (GC-rich promoter binding protein 1)
- Grem2 (gremlin 2, DAN family BMP antagonist)
- Gskip (GSK3B interacting protein)
- Herpud1 (homocysteine inducible ER protein with ubiquitin like domain 1)
- Hmgcr (3-hydroxy-3-methylglutaryl-CoA reductase)
- Hnrnpa2b1 (heterogeneous nuclear ribonucleoprotein A2/B1)
- Hycc2 (hyccin PI4KA lipid kinase complex subunit 2)
- Hyls1 (HYLS1, centriolar and ciliogenesis associated)
- Iars2 (isoleucyl-tRNA synthetase 2, mitochondrial)
- Ier3 (immediate early response 3)
- Igtp (interferon gamma induced GTPase)
- Inhba (inhibin subunit beta A)
- Inhbc (inhibin subunit beta C)
- Insig2 (insulin induced gene 2)
- Ip6k2 (inositol hexakisphosphate kinase 2)
- Irf9 (interferon regulatory factor 9)
- Isg15 (ISG15 ubiquitin-like modifier)
- Isg20 (interferon stimulated exonuclease gene 20)
- Kdm5c (lysine demethylase 5C)
- Klf11 (KLF transcription factor 11)
- Lpin1 (lipin 1)
- Lrig3 (leucine-rich repeats and immunoglobulin-like domains 3)
- Ly86 (lymphocyte antigen 86)
- Lysmd2 (LysM domain containing 2)
- Mal2 (mal, T-cell differentiation protein 2)
- Myc (MYC proto-oncogene, bHLH transcription factor)
- Nat8 (N-acetyltransferase 8)
- Nedd9 (neural precursor cell expressed, developmentally down-regulated 9)
- Npr2 (natriuretic peptide receptor 2)
- Nrep (neuronal regeneration related protein)
- Oaf (out at first homolog)
- P4ha1 (prolyl 4-hydroxylase subunit alpha 1)
- Pabpn1 (poly(A) binding protein, nuclear 1)
- Pacsin2 (protein kinase C and casein kinase substrate in neurons 2)
- Pde4b (phosphodiesterase 4B)
- Per3 (period circadian regulator 3)
- Piezo2 (piezo-type mechanosensitive ion channel component 2)
- Pim3 (Pim-3 proto-oncogene, serine/threonine kinase)
- Plbd1 (phospholipase B domain containing 1)
- Plcxd2 (phosphatidylinositol-specific phospholipase C, X domain containing 2)
- Plin2 (perilipin 2)
- Plk2 (polo-like kinase 2)
- Pnn (pinin, desmosome associated protein)
- Polg2 (DNA polymerase gamma 2, accessory subunit)
- Ppp1r15b (protein phosphatase 1, regulatory subunit 15B)
- Ppp1r3b (protein phosphatase 1, regulatory subunit 3B)
- Pum2 (pumilio RNA-binding family member 2)
- Rapgef5 (Rap guanine nucleotide exchange factor 5)
- Rbm39 (RNA binding motif protein 39)
- Rnf144b (ring finger protein 144B)
- Sall1 (spalt-like transcription factor 1)
- Simc1 (SUMO-interacting motifs containing 1)
- Slc20a2 (solute carrier family 20 member 2)
- Slc25a20 (solute carrier family 25 member 20)
- Slc25a23 (solute carrier family 25 member 23)
- Slc25a32 (solute carrier family 25 member 32)
- Slc43a1 (solute carrier family 43 member 1)
- Slc6a6 (solute carrier family 6 member 6)
- Spink1 (serine peptidase inhibitor, Kazal type 1)
- Spring1 (SREBF pathway regulator in golgi 1)
- Spsb4 (splA/ryanodine receptor domain and SOCS box containing 4)
- Srsf6 (serine and arginine rich splicing factor 6)
- St6galnac4 (ST6 N-acetylgalactosaminide alpha-2,6-sialyltransferase 4)
- Stard13 (StAR-related lipid transfer domain containing 13)
- Stra6l (STRA6-like)
- Tardbp (TAR DNA binding protein)
- Tent4a (terminal nucleotidyltransferase 4A)
- Thoc5 (THO complex subunit 5)
- Tmem37 (transmembrane protein 37)
- Tmem41a (transmembrane protein 41a)
- Tmem67 (transmembrane protein 67)
- Tnfrsf11b (TNF receptor superfamily member 11B)
- Trpm8 (transient receptor potential cation channel, subfamily M, member 8)
- Tsc22d1 (TSC22 domain family, member 1)
- Tsku (tsukushi, small leucine rich proteoglycan)
- Ube2ql1 (ubiquitin conjugating enzyme E2 QL1)
- Upb1 (beta-ureidopropionase 1)
- Urad (ureidoimidazoline (2-oxo-4-hydroxy-4-carboxy-5-) decarboxylase)
- Usp18 (ubiquitin specific peptidase 18)
- Wasl (WASP like actin nucleation promoting factor)
- Xiap (X-linked inhibitor of apoptosis)
- Zcchc7 (zinc finger CCHC-type containing 7)
- Zfp189 (zinc finger protein 189)
- Zfp354a (zinc finger protein 354A)
